Organism: Homo sapiens
Source: CM4AI KOLF21J CRISPRi Gene Perturbation Atlas, Harmonizome

Up-regulated genes (235):
WFDC10A, REPIN1, C16orf78, TMOD4, TMSB15C, PECAM1, SIM1, PRRT1B, CLTRN, CD5, SLC4A3, ANKRD2, RGS22, FNDC1, CHI3L2, SERPINB3, BEND2, ESAM, KLHL1, PTPN3, GLDN, RBBP8NL, SPAM1, ALLC, SLC5A7,
ANXA10, PIP4K2B, UROC1, SERPINC1, ASCL5, TTLL10, NCOA5, LTB, ATP6V1G1, KIAA1755, SLC39A14, AQP3, NTRK2, BTBD19, NYAP2, HGFAC, RUBCNL, TRIM4, MSLN, PCARE, PITX3, ATOH1, PCSK1N, TNNT3, TPD52,
GFI1B, NUTM2F, SPPL3, FKBP6, DDIT4, CNR2, CLEC5A, GFRAL, PNLDC1, DRC11L, MMP10, LOXHD1, DEGS1, SLC38A8, KCNJ9, SUN3, FGD2, SLC6A17, NANOGNB, TLDC2, STUB1, TEKT1, IK, ST6GALNAC1, MEPE,
PIWIL1, TSLP, OVGP1, TBPL2, ADCY4, EMC10, ASCL2, CARD9, LEP, TGM2, CYSTM1, SAMD5, ERICH3, BTK, ACTL8, NKPD1, MINAR2, AGTR1, CARD18, KLF9, CKMT1B, OR2F2, MMP3, ARSJ, NPAS2,
DNAAF1, BPIFB1, FGF4, GDF6, ZNF324, ASAH2, PNMA5, UBN1, NLRP7, AANAT, PCDHGB4, RPS20, BNIPL, OXCT2, GMPPB, PRTN3, HEATR1, SIGLEC11, RBP4, FAM216B, ALOXE3, NT5C1B, GAGE10, PLPP4, DIPK1C,
SERPINA11, TRPV5, XCL1, VCX3B, WNT4, ELANE, CIAO1, DDX4, PHF11, SPRR2G, OR13G1, GASK1A, ASDURF, BHLHA15, ZNF683, CATSPERD, PNOC, MIF4GD, POU4F1, PDE6C, SPOCK2, TRAF3IP3, MAP3K14, GPR68, TTLL2,
NET1, SERPINB8, PDF, IMPG1, DBH, P2RX2, ADAM12, OTOA, GP1BB, CTIF, CYP3A43, RFT1, KHDC3L, SGPP1, SFTPB, OVOL2, FSHR, C1orf202, LY6G6D, NLRP5, BLK, OR13A1, WDR93, DNAJC22, ODR4,
LCT, OR56A3, LOC107986837, ITGAL, NLRP2, DYNC1I2, DCX, UTS2, KCNH4, MUCL3, LYPD5, GALNTL5, PDZD9, CRB1, PRR29, CXorf58, BBS5, FNDC7, RASSF6, LGR5, AHDC1, ZMYM2, TRIM35, BLTP3B, B3GAT3,
ZNF441, CCDC38, FILIP1L, PLA2G2C, APOC4, EVPLL, FYB2, HMX2, CIB4, SPDYC, SIGLEC7, GTPBP10, SCN10A, ADAP2, KCNA1, DRC5, P2RY6, ALG10B, VTN, FMR1NB, OLFML1, GAL3ST2, CD22, OR8A1, ITGAM,
TMEM31, DMRTA2, TTC36, CTSW, CAPS, C2CD4D, RFX6, NPFFR1, SMIM5, H1-6

Silenced gene: DLG1
